Gene set: MCEE
Species: Homo sapiens
Database: Harmonizome dataset CM4AI KOLF21J CRISPRi Gene Perturbation Atlas
Description: methylmalonyl CoA epimerase. The product of this gene catalyzes the interconversion of D- and L-methylmalonyl-CoA during the degradation of branched chain amino acids. odd chain-length fatty acids, and other metabolites. Mutations in this gene result in methylmalonyl-CoA epimerase deficiency, which is presented as mild to moderate methylmalonic aciduria. [provided by RefSeq, Jul 2008] (NCBI Entrez Gene Database, 84693)
Set type: gene perturbation
Association: gene-gene perturbation associations by differential expression of gene A following perturbation of gene B
Measurement: gene expression by RNA-seq

Increased expression (337):
C16orf95, ZNF461, CDNF, IPCEF1, DPEP1, NCF2, PNMA1, RASA4B, ADTRP, PDZD7, CCDC60, VSTM2B, ACCS, SAP30L, KBTBD6, PDE7B, PKP1, CPNE2, TAS2R5, TIPARP, CD4, JOSD2, RBM11, RFESD, CDH7,
SACK1A, DUS3L, SCN2A, INPPL1, ADAM32, NXPH3, TSGA13, TTC21A, BATF, ASB18, MX2, C16orf86, ZBTB39, DPPA5, ATP8B4, NUDT14, SHD, LRRIQ1, SLC35B2, MANEAL, B3GNT9, CHD5, SPN, FAM110D, MZF1,
AOX1, KCNE3, ASB12, ESRRB, EML5, MUSK, FABP6, KDM6B, FBXO6, C19orf38, CA1, ARHGEF15, ESPN, DTX3L, PTGER1, ANKZF1, ARRDC4, TP53INP2, SPDYE5, KRABD3, PLPPR4, CRYZL2P-SEC16B, FAAP100, TEDC1, H4C1,
ODAD1, MMUT, PCDHGA9, BEND6, IGFLR1, GPR34, MGAT4A, SIM1, DUSP8, STX1A, SHISAL1, TLCD5, DORIP1, FAM237A, CRIPTO3, IFT70A, H2BC8, CCDC92B, H3C6, GNG5B, TMEM238L, ACP7, H4C4, H2AC11, DEFB131B,
ZFTRAF1, TEKTIP1, ANO3, DECR2, DEPTOR, ACP2, CXCL14, ATP12A, DSCAML1, OR2T8, LRP1B, TNFRSF1B, LCA5, SNX22, PCDHB13, PTPRN, TINF2, HYI, FOXD3, TGFBR3L, S1PR3, TRIM38, SDCBP2, SPATA2L, SMTNL2,
SYT10, TMEM115, GDF3, ESRP2, RGS22, A2M, SLC9A2, APOBEC1, CYP11A1, ZNF777, AKR1E2, SLX4, NKD1, CYP19A1, LCNL1, PIK3IP1, LYG1, KLRB1, CCDC74B, EME2, TPGS1, SCML1, ZSCAN12, WFDC3, KDM4D,
SLC6A12, TBXA2R, RASGRP4, DDX60, PLAT, MYO3B, GNG8, FEZF1, HSD17B6, TTYH2, CAV2, PCDHGB6, TFAP2C, MATN1, ATP6V0A4, FNDC4, FRRS1L, ZSCAN9, SOWAHD, IBA57, HPSE2, PLEKHN1, TAS2R20, CLEC4A, EIF4EBP3,
MYLK4, SLC25A31, HPCA, MSMP, ADAP1, MRGPRF, AOC2, SHANK3, ADAM15, ACSS1, FBXO15, GCNT7, HSD11B1, DND1, PRTN3, CCDC73, MRI1, SFRP4, PCDHA12, EGR1, MUC4, ILDR2, IGSF6, SLC4A4, PIDD1,
EPHA4, RBM20, LRRC7, GDPD3, SIDT2, AJAP1, MLKL, IL18BP, C4orf33, GPR141, POPDC2, UBOX5, LOXL4, KCTD11, CD226, KCNK10, ADM5, SULT1C2, SGSH, ZNF296, MYCBPAP, ANXA8, REEP4, MST1R, AOAH,
REEP1, NLRP12, MMP9, TMEM187, RHOB, RUMY1, TMEM54, ZNF211, PDGFRB, FLT4, DHRS2, IFIH1, PAQR8, ARMCX5, GHR, BTBD17, MMRN2, FILIP1, AMPD2, C12orf57, IP6K1, FOXA3, CNNM3, MUS81, BBS4,
MMS22L, RBM12, MPV17L, ARAP1, ZNF780B, PPFIA2, ZNF579, LACTB2, HAUS3, SPIB, ZNF665, EYS, RFXANK, PLEKHF2, ZNF879, IQCK, AEBP1, MYRIP, PXMP2, SEZ6, TANC2, DPY19L2, OTOG, HECTD1, C1orf21,
DUSP16, PDE5A, RIC3, POFUT4, QPCTL, ZNF641, RPS6KA6, NEDD4, NUDT4, GRM4, STPG1, SMARCC1, ZFHX4, CDK5RAP3, TCF20, PTPRG, SHANK2, KCTD8, METTL2B, KIF5C, CLIP2, DHRS4L2, THOC3, TRIM52, KANSL1,
PQBP1, PGAP1, TNRC6B, JKAMP, CTNNAL1, ZNF331, VPS39, FEN1, DLAT, SLC1A5, TOP1, PAAF1, CSTPP1, XRN1, PLEKHM2, MRTFB, FN1, CAPZB, GAB2, PTRH2, PRR11, NSD2, WDR11, NAA30, SMIM10L2A,
ONECUT1, NRBP2, CDKN1C, TIGD1, MYO15B, ZNF544, ANKRD44, CRISPLD2, H2AZ2, NSMF, RNGTT, ACTB

Decreased expression (172):
SPRED2, ZNF761, TBC1D14, RHBDF2, TRMT44, HDHD3, TMEM101, CPT1C, DHX16, FAAH2, PPP1R13L, TES, FYRD1, METTL13, TPMT, GALE, NSMCE1, OR2H2, DNAJC6, TMEM144, APOL2, PITPNM1, E2F6, BAG3, RALGDS,
ZNF473, RBBP9, NBPF9, RRAS, FAT4, PDZK1, PLK2, HGS, TUT1, C1orf226, FREM3, RGPD6, EPHX2, RTN2, SHF, ZNF746, SLC6A9, GFRA2, NR4A1, ANKRD49, FBXL15, DIO2, MMP25, NEU1, ARTN,
TTC13, GSS, ZFP1, DNAH17, MASP2, SCD5, CNIH2, ZNF227, AGMO, ST6GALNAC4, C6orf47, NPTXR, NAXD, MTM1, FAAP24, TLCD3B, C10orf88, CEMIP, TCF24, TRIM69, TVP23A, SLC6A16, RTKN, SNTA1, PLXNC1,
FNTB, SH3BGR, MRAS, ACADVL, IRGQ, MET, GADD45A, SCYL1, TRMT5, GOPC, TTC9C, LPIN1, EID2, PTPN2, UXT, MTARC1, TAF13, TFE3, JAGN1, ZNF621, CPD, PPP2CA, ZNF593, TESK2, VHL,
INVS, TM9SF4, CHST7, FAM20C, KCNQ3, VAMP7, IGSF8, BCL7B, TMEM116, MOCOS, ZNF417, SLC22A17, SGSM2, FXYD6, GFOD2, ARHGEF19, MED10, SLC43A1, ADA, B4GAT1, ZNF786, ZNF107, PGPEP1, MTHFR, FUOM,
SOCS5, DDRGK1, FCHO1, STX10, CBLL1, KCTD13, COL21A1, GPR161, KLHL28, CLEC11A, FRRS1, TXNRD2, PARP6, STARD9, PCGF2, MRPL13, OXNAD1, FNBP4, CREBZF, GRM7, MRS2, CCNT1, ZNF525, SOX11, ADO,
ELK4, GINS4, VPS25, NUDCD1, FERMT1, IFT20, PPP1R3B, WNK2, SMPD4, DMAC2, DUSP11, PHAX, RMI2, DECR1, SPATC1L, ITPR1, YWHAQ, PMAIP1, ZSCAN5A, RHOH, DAB2IP, MTRFR
